Gene set: Crest E10 Basal P53 GSE111753 1
Species: Mus musculus
Database: Enrichr library RNAseq Automatic GEO Signatures Mouse
Study: GSE111753
Set type: genes differentially expressed between conditions of a GEO RNA-seq study

Up-regulated or higher (250):
Cyyr1, Plekhh2, Zfp219, Piezo1, Ifitm3, Ei24, Ano3, Gfer, Dnajb5, Foxo3, Pakap, Sbf1, Tctn1, Gne, Pa2g4, Notch3, Igdcc4, Alad, Ak1, Luzp1, Tmem63b, Rere, Tas1r1, Map3k20, Pdcd6ip,
Nudt5, Pmaip1, Cenpf, Cep250, Pafah2, Klhl26, Cep85l, Kank2, Lamc1, Rps27l, Rps19, Akap1, Pgls, Etv4, Ahdc1, Synm, Lamb1, Adamts7, Gtf3c1, Zmat3, Arhgap45, Eda2r, Mapkapk3, Kmt2b, Gpx3,
Cdkn1a, Frmd8, Msh6, D630023F18Rik, Tacc2, Fkbp9, Mdm4, Rap2a, Bax, Cdc42bpg, Ptpn14, Arhgap35, Gtse1, Usp2, Ptprt, Csnk1g1, Serpine2, Pprc1, Sash1, Mdm2, Scn3b, Fbxw9, Sulf2, Plxdc2, Btg2,
Grip1, Jak3, Tef, Fas, Ampd2, Azin2, Dock6, Slc27a3, Sgsm2, Zfp385a, C77370, Celsr1, Scn4b, Ppp2r5d, Tchp, Cd81, Dglucy, Ckap2, Polk, Klhdc7a, Ddit4, Rfx7, Fuca1, Cpt1c, Cep170b,
Ercc5, Kcnc3, Tnfrsf10b, Ncor2, Ggta1, Mmp15, Zfp777, Hmgxb3, Tmtc3, Commd3, Ccng1, Inka2, Whrn, Cgref1, Zfp688, Mgat5b, Pitpnm2, Crip2, Thyn1, Ppp1r10, Pfas, Btbd19, Ttll9, Mtcl2, Tap1,
Irs2, Fdxr, Lrrfip1, Esrra, Ctc1, Marchf5, Ddit4l, Wrap53, H2aj, Rab23, Man2b1, Plk2, Siva1, Slc37a2, Amotl2, Wdr91, Mab21l3, Trp53inp1, Slc66a3, Rest, Rbm38, Ptp4a3, Prss56, Nsmaf, Pltp,
Pidd1, Cald1, Supt16, Eng, Glrx3, Utp20, Klhl21, Rev1, Apaf1, Def6, Rap2b, Phlda3, Trim7, Zfp365, Kif1c, Aldh4a1, Psrc1, Mlec, Zfp598, Ltb4r1, Dcxr, Abhd4, Ccp110, Plxna1, Ptprj,
Gjb5, Mettl6, Tfdp1, Kcnj4, Dcaf4, Mfge8, Mak16, Hpcal1, St14, Insyn2a, Dapk1, Dffb, Cpz, Arl4c, Ier5l, Kif18b, Sesn2, Scn1b, Kifc1, Fhip1b, Ccnd1, Poglut1, Dennd2c, Plcl2, Ncoa4-ps,
Aprt, Rnf169, Mdn1, Baiap2, Crocc, Gpc4, Limch1, Hspg2, Pros1, Col18a1, Pmm1, Usp36, Eif3a, Jph2, Kifc5b, Parvb, Otud4, Nup188, Tnfrsf19, Mthfd1, Cad, Fat1, Scrib, N4bp1, Wdr35,
Ltb4r2, Gria3, Mgmt, Plekha7, Espn, Pomt2, Cox6b2, Cercam, Ckmt1, Dusp15, Pierce1, Slc19a2, Smpdl3b, Bloc1s2, Tubb6, Aen, Cdc34, Kif15, Il17rd, Fcgbpl1, Palm3, Hjurp, Tnks2, Kank3, Ctnnal1

Down-regulated or lower (250):
1110065P20Rik, 4930526A20Rik, 5730409E04Rik, Abracl, Acat1, Acsl4, Acta2, Actn3, Adam10, Adck2, Adora2a, Agrp, Agtr2, Aldh1b1, Amz2, Anxa4, Anxa7, Ap3b2, Apip, Arpc5, Arrdc2, Atp6v1b2, Atp6v1f, B2m, B630019K06Rik,
BC002163, Bdh1, Bdh2, Bloc1s1, C1ql1, Cadm4, Camk1, Camk2n1, Ccdc116, Ccdc28b, Ccni, Cd59a, Cd99l2, Cdkn1c, Chga, Chgb, Chrnb2, Chrng, Cib2, Clcn4, Cnppd1, Commd8, Cox20, Coxfa4, Coxfa4l2,
Cpe, Cplx2, Crat, Crlf1, Crmp1, Csrp1, Cuta, Cyb561, Cyp2j6, Cyp51, Dbh, Dct, Dctn5, Dnpep, Dpysl3, Dpysl4, Drc5, Dscam, Dusp26, Ebf1, Egfl8, Eid1, Elavl2, Elavl3, Elavl4,
Evx1, Fabp7, Fam78b, Fam89b, Fbll1, Fggy, Fkbp1b, Flywch2, Frk, Fxyd3, Rufy3, Gamt, Gatd3a, Gcat, Gdap1l1, Gdpd1, GM11027, Gm2a, Gng2, Gng3, Gpm6b, Gprin1, Gpt2, Gsta4, Gstm5,
H2-Q7, H2ac7, Hcfc1r1, Hid1, Hmgcs1, Hmx1, Idh1, Iftap, Igfbp2, Isl1, Isl2, Kcnmb2, Kifap3, Klhdc8a, Klhl13, Klhl35, Lamtor5, Lpin3, Lpl, Lrrn1, Mad2l2, Maf1, Mapk11, Mien1, Mllt11,
Mmp14, Mpc2, Pfn2, Mpz, Mras, Mrpl41, mt-Co3, Mtch1, Myh3, Myl1, Myl9, Mylpf, Ncam1, Ndufaf5, Nefl, Nefm, Neurod1, Nhlh1, Nhlh2, Nipsnap1, Nkain1, Nkain4, Nnat, Nol3, Nrp1,
Nrsn1, Nrxn2, Nsg2, Ntan1, Pafah1b3, Paqr4, Pcbp3, Pde9a, Pdlim2, Phactr1, Phactr3, Phox2b, Pink1, Plgrkt, Plp1, Pmel, Pnoc, Polr3k, Pou4f1, Ppp1r17, Ppp1r1c, Ppp3ca, Psme1, Pygo1, Qdpr,
Rab2a, Rab3a, Rapgef4, Rbis, Rbp1, Rflnb, Rgcc, Rgs4, Rit1, Rnaset2a, Rnf121, Rragc, Rtn1, Rtn2, Cabp1, Scd2, Scg3, Scg5, Scrn1, Selenop, Sema3g, Serf1, Serinc2, Serpini1, Sertad3,
Sfrp5, Sfxn4, Shkbp1, Slc30a3, Sat2, Slc39a11, Smim7, Spint2, Sptssa, St18, Stmn1, Stmn2, Stmn3, Stmn4, Stx8, Svbp, Syp, Syt11, Syt13, Tagln3, Tamalin, Tle5, Tlx2, Tmem179, Tmem198,
Tmem218, Tmem42, Tmem50b, Tmem59l, Tmem9, Tmsb10, Tmsb15l, Tmsb4x, Tmub2, Tnfaip8l1, Tnik, Tsen34, Ttc9b, Ttl, Ttyh1, Tuba1a, Tubb2a, Tubb2b, Tubb3, Tubb4a, Txndc17, Uap1, Ube2ql1, Uchl1, Wbp1
